Set: Atazanavir
Species: Homo sapiens
Database: Enrichr library LINCS L1000 Chem Pert Consensus Sigs
Set type: genes differentially expressed after treatment with a drug or compound
Resource: https://maayanlab.cloud/sigcom-lincs/#/Download

Up-regulated or higher (244):
CYTL1, SLC16A6, PRDX2, ACSL1, MMP11, HMG20B, RAB25, PNN, KCNJ15, PGAM1, SHC1, RPL10, VSNL1, RAMP3, SFTPC, ESR1, SHCBP1, KRT16, COL4A2, ITGA6, UBAP2L, HAT1, PLEKHA1, PRP4K, APOD,
AKR1C2, CST7, TAGLN, SFN, ADGRF5, MPO, CYB5A, TFF3, CRCT1, MAP4K3, SEC23A, MPZL2, NSDHL, GOLM1, TP63, SNAP25, ACAA1, ZNF516, CLCA2, GNLY, GJA1, SPTSSA, SNX7, NAA50, EPB41L4B,
THBS1, ABCG1, ORC1, COL2A1, SMAD1, TBL1XR1, F13A1, CD36, RAB38, SPRR3, FBXW7, REV3L, RWDD1, PRTN3, ARID1A, STAG2, ZNF750, RANBP2, TCIM, AKR1C3, CACNA1D, RRM2, JAG1, HSD17B2, EGLN3,
NAPA, SELE, TRIM28, FAM13A, FBLN1, AREG, SPOCK1, BAZ2A, CIAPIN1, MAGEA11, HBB, CFP, TOX3, CST3, ECM1, CHSY1, ANO1, COL5A2, TENT5A, TLR2, AOPEP, HOXB7, MBOAT7, TLR4, LAMB2,
RHOB, IVL, PGK1, TMPO, SIRPA, CCN2, KRT6A, SDC4, FGFR1, GULP1, SLIT3, RAPGEF5, TACSTD2, ZYX, SNRK, FOSL2, IARS2, ELANE, FASN, PLS3, GPI, COQ8A, FABP6, ATG3, SPRR1A,
CRYBG1, PTPN13, PERP, TIMM9, NEDD9, CYP1A1, SCGB1D2, TIMP3, SLC39A6, STK39, ATP6V0D1, TGFBI, CLEC11A, CSTA, SPRR1B, SCD5, ISG20, CAPN2, FABP4, ZBED1, PPP1R3C, RNASE2, GLA, S100A7, SERPINA1,
P4HTM, GSTP1, MTUS1, TXN, SPRR2B, AKR1C1, PALMD, COG2, RUFY2, ATXN7, PKM, DKK1, SLC25A5, MAP4K5, RHCG, TACC3, IL1R2, MOB4, TPI1, IL1RN, FLNA, IL1A, P4HB, CALML3, SIGLEC15,
ELAVL4, SH3YL1, KRT14, NFATC3, IFI27, ZNF551, SDC1, ACKR1, OLFM1, PTH2R, ATP5MC3, S100A9, CXCL14, BIRC3, ACADVL, S100A8, NID1, ADAM9, LSM5, SCAF11, NDE1, DSTN, G3BP1, HOXB6, VDAC1,
OLA1, USP13, SCGB2A2, HSPG2, E2F2, CEACAM1, SYT1, MSX1, HOXB5, FNDC3B, RPS6KA5, IRF6, AZU1, GOLGA8A, PLA1A, PKD2, MEF2C, CASP2, RAB11FIP1, ASPN, PROM1, CFD, EZR, CSF3R, TJP2,
PCLO, FST, FRY, UBE2E3, SHB, PRPF4, PTPN3, NR4A2, TSPAN13, TBX3, HPGD, ENOPH1, NOTCH3, PLEKHM1, TKTL1, RPS6KA1, RCAN1, MYCN, EDNRB

Down-regulated or lower (243):
ABAT, ABCC4, ABCG2, ACP5, ADAMDEC1, ADD3, ADO, AHNAK, AHNAK2, AKR1B1, ALG8, ANOS1, ANXA6, APBB2, APOC1, ARHGAP6, ARHGEF6, ARPC1B, ASS1, AZGP1, BASP1, BCAP29, BCL2, BEX3, BEX4,
BNC2, BST2, C1QB, C1S, C3, CAP2, CAPG, CASP10, CBS, CCDC86, CCL4, CD14, CD163, CD177, CD38, CD53, CD69, CD81, CDK14, CELF2, CFB, CFI, CHI3L1, CHI3L2, CHL1,
CHST2, CLGN, CLIC1, COCH, COG5, COL1A2, COL9A3, COLEC12, CORO2B, CP, CPM, CPS1, CREBL2, CRYAB, CSNK1A1, CTSS, CXCL8, CYBA, DBN1, DHCR24, DIRAS3, DNAJC7, DOK5, DPYD, EMP3,
F3, FABP7, FADS1, FAM171A1, FCGBP, FCGR2A, FLNC, FNBP1, FOLR1, FPR1, FTH1, GABRE, GAL, GATM, GBP2, GGPS1, GMPR, GPRC5B, GPX3, GRB10, GSDME, HACD1, HIRA, HMGCS1, ID1,
ID4, IDH1, IDI1, IFITM1, IFITM2, IFITM3, IFRD2, IMPA1, INTS8, IQGAP2, KANK2, KDELR3, KIF5C, KRT15, LAPTM4B, LAT2, LCN2, LPL, LTF, LXN, LY96, LYN, MAF, MAGEA3, MAGEA6,
MAN1C1, MCTP1, METRN, MGP, MLF1, MPPED2, MSMB, MSMO1, MSRB2, MT1M, MUC16, MXRA5, MZB1, NAMPT, NAV3, NCAM1, NELL2, NES, NID2, NKX3-1, NLGN4X, NR3C1, NUCKS1, OPTN, OSMR,
P2RX5, PBX3, PCDH9, PDE8B, PDZD2, PDZK1IP1, PFDN6, PHLDA2, PIM2, PLA2G2A, PLAAT3, PLAAT4, PLAC8, PLSCR4, PNMA2, PNMA8A, POU2AF1, PRKAR2B, PRKCA, PRKCB, PRPF19, PRR7, PTGER4, PTGES, PTGIS,
PTGS1, PTN, PTPRD, RALGDS, RARRES1, RBM34, RBP1, REEP1, REG1A, RIPK2, ROBO1, RPIA, SAMSN1, SC5D, SEL1L3, SERPINE2, SLC1A3, SLC26A2, SLC2A10, SLC35E2B, SLC4A4, SLC7A7, SLPI, SNX10, SOD2,
SORD, SPART, SPOCK2, SPRY2, SSBP2, ST6GAL1, STK26, STUB1, SYNM, TAB2, TARP, TBC1D4, TCEAL2, TDO2, TENT5C, TF, TIMP4, TMEM100, TMEM126B, TMEM158, TMOD1, TMSB15A, TMT1A, TNFAIP2, TNFAIP3,
TNFAIP8, TNFRSF17, TOR1A, TRAPPC3, TRIP6, TSPAN8, TSPYL5, TWF2, UCHL1, UROD, UST, VWA5A, WIPF1, WT1, XPO7, ZIC1, ZMYM4, ZNF91
